# ARRDC3

Organism: Homo sapiens
Source: Harmonizome dataset CM4AI KOLF21J CRISPRi Gene Perturbation Atlas
Set type: gene perturbation
Association: gene-gene perturbation associations by differential expression of gene A following perturbation of gene B
Measurement: gene expression by RNA-seq

arrestin domain containing 3.  (NCBI Entrez Gene Database, 57561)

Increased expression (221):
TMPRSS11D, ALOX15, SPINK2, SPINK4, TNFRSF6B, MAGEA6, HORMAD1, NOD2, PEAR1, CPT1B, GSTM2, ACTG2, IZUMO3, SCGN, TMPRSS11A, HRH4, AGTR1, ZACN, CD96, RASL10A, SLC6A3, CARD14, AKR7L, ZNF492, LMO1,
EPHX4, DLX4, GPR151, NPIPA5, HBZ, IL2RG, ATOH8, SLC39A12, CPLX1, RSPH1, RNF39, KCNE1, OXCT2, KCNIP3, ASB12, NFAM1, SPOCD1, LBP, TGFB3, TGFB2, NT5C2, TRPV3, ARSI, RGPD4, SPAG6,
CATSPERT, ZAR1, MCHR2, ADGRG7, MGAT4D, PDF, APOBEC3H, CYP2C8, CMKLR1, LY6H, HNF1B, OTOA, PCDHGA9, H2BC1, STRIT1, ANKRD42-DT, LOC124903372, IHO1, CATSPERZ, CFAP100, CLXN, G6PC1, SMIM38, ARSL, IL16,
PXDC1, TNFRSF18, TUBA3E, MAP1LC3A, PTPRC, PCDHA5, PCDHA6, TMEM229A, HHEX, ZNF98, P2RY8, FAM43B, LYSMD1, LIX1, FRK, FMR1NB, STARD6, C7orf57, ATP2B3, ZNF257, SLAMF9, ZNF572, S1PR1, ZNF630, CCDC116,
ABCG8, EVPLL, HCK, IL1A, TEKT5, TEKT3, SLC22A24, ZCCHC18, FBXO40, MLIP, PCDHA11, WNT7B, INPP4B, MRLN, TCEA3, LCNL1, C11orf91, SLC7A9, SPATA4, CD53, BECN1, HSD17B8, TRIM55, TTC16, NTF4,
ADAP1, KCNA7, AOC2, ABI3, HLA-DMB, ADAM11, WNT2, ITCH, SNAP91, LRRC24, GFY, NYX, SIRPG, VSTM1, SLC4A1, AMH, SCNN1B, SCNN1D, CRHBP, ATP10B, DND1, SLC38A3, SEZ6L, DNAH2, SLC34A2,
ARGFX, MSLN, TMEM45B, PRAP1, LRRC74A, FGF18, CYP4Z1, HTR4, MAGEL2, TGM6, PYGM, TWIST1, CD34, IRX4, NLRP1, ZNF396, GPR179, AZU1, TAS2R46, CYP3A43, PXT1, TOPAZ1, VAX2, MORC1, ZC3H11B,
GFI1B, LRRC32, EBF2, TSNAXIP1, ZMYND15, ZSCAN18, ZNF701, ZDHHC6, CENPB, TUBGCP6, TLDC2, SYBU, SLC10A3, VSTM2L, MOAP1, HLA-G, SPATA31H1, COA6, SMIM18, GUCA1B, SEC23IP, NPY1R, YWHAZ, RABGGTB, PSMA1,
ATAT1, RAB13, NREP, BAMBI, MEMO1, CCNF, ZCCHC24, FOXN2, L3MBTL3, FAM50A, LAMA1, AP1S3, DIAPH1, SCO2, COL23A1, NOMO3, DNAJC25, ADAT2, MARCHF8, PTGR1, TANC2

Decreased expression (98):
- LOC124902694 (uncharacterized LOC124902694)
- RAI2 (retinoic acid induced 2)
- ACVR1C (activin A receptor type 1C)
- FRMD1 (FERM domain containing 1)
- NYAP1 (neuronal tyrosine phosphorylated phosphoinositide-3-kinase adaptor 1)
- OR6A2 (olfactory receptor family 6 subfamily A member 2)
- MCOLN3 (mucolipin TRP cation channel 3)
- STOML1 (stomatin like 1)
- CLCN1 (chloride voltage-gated channel 1)
- ASNS (asparagine synthetase (glutamine-hydrolyzing))
- UPP2 (uridine phosphorylase 2)
- NDUFB4 (NADH:ubiquinone oxidoreductase subunit B4)
- MIXL1 (Mix paired-like homeobox)
- NKD2 (NKD inhibitor of Wnt signaling pathway 2)
- SOX6 (SRY-box transcription factor 6)
- ZNF283 (zinc finger protein 283)
- MPRIP (myosin phosphatase Rho interacting protein)
- SPACDR (sperm acrosome developmental regulator)
- MYL11 (myosin light chain 11)
- CFAP251 (cilia and flagella associated protein 251)
- PANK4 (pantothenate kinase 4 (inactive))
- HTRA3 (HtrA serine peptidase 3)
- ANO8 (anoctamin 8)
- PAPOLB (poly(A) polymerase beta)
- SPAG4 (sperm associated antigen 4)
- ATP2B4 (ATPase plasma membrane Ca2+ transporting 4)
- LENG9 (leukocyte receptor cluster member 9)
- PIWIL2 (piwi like RNA-mediated gene silencing 2)
- CATSPERQ (catsper channel auxiliary subunit theta)
- PTPRN (protein tyrosine phosphatase receptor type N)
- PROM2 (prominin 2)
- KCNH8 (potassium voltage-gated channel subfamily H member 8)
- ZMYND12 (zinc finger MYND-type containing 12)
- MYO15A (myosin XVA)
- NOS3 (nitric oxide synthase 3)
- PCDHA13 (protocadherin alpha 13)
- FOXP2 (forkhead box P2)
- ALPK1 (alpha kinase 1)
- CHAF1B (chromatin assembly factor 1 subunit B)
- ERICH6 (glutamate rich 6)
- MATN1 (matrilin 1)
- SRRM5 (serine/arginine repetitive matrix 5)
- GRIK3 (glutamate ionotropic receptor kainate type subunit 3)
- C17orf78 (chromosome 17 open reading frame 78)
- DKK2 (dickkopf Wnt signaling pathway inhibitor 2)
- CBX4 (chromobox 4)
- NABP1 (nucleic acid binding protein 1)
- PIWIL4 (piwi like RNA-mediated gene silencing 4)
- LONP1 (lon peptidase 1, mitochondrial)
- KLF11 (KLF transcription factor 11)
- HEMK2 (HemK methyltransferase 2, ETF1 glutamine and histone H4 lysine)
- BRPF3 (bromodomain and PHD finger containing 3)
- ATF6 (activating transcription factor 6)
- LRRTM3 (leucine rich repeat transmembrane neuronal 3)
- FTO (FTO alpha-ketoglutarate dependent dioxygenase)
- NACC1 (nucleus accumbens associated 1)
- KCNK1 (potassium two pore domain channel subfamily K member 1)
- LMF2 (lipase maturation factor 2)
- MGRN1 (mahogunin ring finger 1)
- TRAPPC1 (trafficking protein particle complex subunit 1)
- BCR (BCR activator of RhoGEF and GTPase)
- FAABTP (fatty acid amide binding transmembrane protein)
- GULP1 (GULP PTB domain containing engulfment adaptor 1)
- ERGIC1 (endoplasmic reticulum-golgi intermediate compartment 1)
- H4C2 (H4 clustered histone 2)
- MFN2 (mitofusin 2)
- CAT (catalase)
- HM13 (histocompatibility minor 13)
- RERE (arginine-glutamic acid dipeptide repeats)
- TRMT44 (tRNA methyltransferase 44 homolog)
- MLF2 (myeloid leukemia factor 2)
- HECTD3 (HECT domain E3 ubiquitin protein ligase 3)
- SETD5 (SET domain containing 5)
- ZNF780B (zinc finger protein 780B)
- ISCU (iron-sulfur cluster assembly enzyme)
- KMT5B (lysine methyltransferase 5B)
- DHRS2 (dehydrogenase/reductase 2)
- ADGRB1 (adhesion G protein-coupled receptor B1)
- APOBEC3D (apolipoprotein B mRNA editing enzyme catalytic subunit 3D)
- SH2B3 (SH2B adaptor protein 3)
- ATP4A (ATPase H+/K+ transporting subunit alpha)
- GGT1 (gamma-glutamyltransferase 1)
- C2CD3 (C2 domain containing 3 centriole elongation regulator)
- EIF4G3 (eukaryotic translation initiation factor 4 gamma 3)
- DUSP23 (dual specificity phosphatase 23)
- RSPO4 (R-spondin 4)
- SLC25A4 (solute carrier family 25 member 4)
- CLSPN (claspin)
- SERPINF1 (serpin family F member 1)
- TANGO2 (transport and golgi organization 2 homolog)
- FAM221B (family with sequence similarity 221 member B)
- FA2H (fatty acid 2-hydroxylase)
- DPYSL4 (dihydropyrimidinase like 4)
- STX1A (syntaxin 1A)
- PRRG4 (proline rich and Gla domain 4)
- DSC3 (desmocollin 3)
- DCAF4L1 (DDB1 and CUL4 associated factor 4 like 1)
- ANO9 (anoctamin 9)
